# GPR150 knockdown 96h HA1E

Organism: Homo sapiens
Source: Enrichr library L1000 Kinase and GPCR Perturbations
Set type: genes differentially expressed after knockdown, knockout, mutation or overexpression of the named gene
Resource: https://clue.io/

Up-regulated or higher (300):
ANGPTL7, ZSWIM1, RSRP1, PLCB1, CYSLTR2, SIM2, INSL6, VPS53, TBC1D2B, GAA, CDH12, CDADC1, SMAD4, HHLA2, RPGRIP1, HBEGF, MTREX, MFN1, SOX5, PRKN, UBXN1, MEP1B, PIP5K1A, SOS2, MYCT1,
UCP1, PIWIL2, CCL22, ZNF407, WDR74, NACA2, COL6A2, NOL7, ZNF529, GAPDHS, HIF3A, MADCAM1, SLC22A17, BMX, BIN3-IT1, CPSF1, RPL37, CLCA4, AVPR1A, UBA52, IL5RA, THRB, CCL20, DCHS2, RHEB,
MAP4K1, GPALPP1, UBC, TEX13B, KCNK15, PPP2R5C, C6orf120, FRYL, ZNF239, RS1, NASP, CHAT, TCP11, ACTR10, FXR1, H4C13, MGA, SLC5A6, KSR1, FARSA, B9D1, PDE6G, DNAAF1, FCGR3B, GRM1,
PMFBP1, REG3A, CACNA1F, AHSA1, CD101, ANKZF1, MYO7A, AP1AR, ZNF550, TSN, PLLP, ZNF132, OR2H2, ACAP1, FRMD1, NABP1, MLNR, NOX3, CA11, ZDHHC17, MKRN3, CDX2, SPACA9, RXRB, RAB6A,
ATF6, ACTL7B, CPEB3, SAP30L, CNOT4, EIF4G1, SNAPC5, PHACTR2, ZNF518A, FBXL4, WASL, AAMP, TRMT13, SLC14A2, PSD4, TSPAN2, ANGEL1, GFRA2, ONECUT1, ALDOAP2, NDUFA10, GPR137, DOP1A, CDC42BPA, MIA3,
LOC729799, ANKRD7, KLHL35, TMPRSS4, MSH4, LIMD2, NACA, TNXB, OR2C1, NTSR2, SULT1B1, AMZ2, ANGPT2, SNAPC3, NAXD, PLAAT2, GAST, KIRREL1, CHMP1B, ABHD6, FOSL2, LARP7, VPS50, FEZF2, C1orf54,
LRRC36, OR10H3, KRT37, HTR1E, VRK1, ARRB1, RPGR, RAPGEF4, BRCC3, ARHGEF38, LOC100131510, NEIL1, KCNIP2, SPTAN1, ZNF467, PYY, SHANK2, TCFL5, SGK2, OLFML2A, IMPG1, THRAP3, ZBTB7A, ACYP1, OR2F2,
TRMO, FRAT2, ARMCX4, DEXI, SMARCD1, SLC10A2, AVPR2, PDCD6, HECA, CBX4, ZMYND10, ILF3, LCMT2, CALM1, LHX2, ERC2-IT1, YIPF4, FAM168B, SESN1, TMEM14B, TRMT11, DEFA5, ABCC5, BPNT2, PPP4R4,
RAD17, RASSF8, MYO3A, ATP2B3, DLGAP1, TRPM1, ZNF277, OR1A1, RABL3, LINC00260, SERPINB10, PPIAL4A, CASP6, HERC1, TULP4, GRK5, AGAP1, NXF2, FASN, JCAD, MED18, TMEM212, LPL, GGPS1, ECT2,
ATXN3L, PRKCB, KCND3, TTLL5, SLC16A10, CCS, USP34, NBR2, MINPP1, LCT, AHCYL1, MACIR, ACKR4, SPINK1, LOC100130331, ZNF324B, ALG3, NAPG, SNAP23, DNAJB12, LOC51145, MLLT10, DDX42, SETD4, CCT8L2,
MED13L, DOK2, MBP, GRK4, FGF2, TAOK1, PRKCH, FOLH1B, HMGN4, ABLIM1, KIF25-AS1, HSPA9, HOOK2, KCNA2, PAN2, MAP3K11, METTL25B, MBL1P, GABRA3, WDR5B, FAM124B, NFATC2IP, FASTKD2, H1-6, ODAD2,
ABCC1, AOC2, CDKL1, LY6G6E, CYB5B, SLC7A10, B2M, TSGA10, RIPPLY3, NPVF, ZNF440, AKAP3, OR7A17, CASP3, THRA, ZCCHC14, SLC44A1, TRIP11, TYW2, CHRNA2, CCDC186, TK2, HBS1L, MAPK8, MMP3

Down-regulated or lower (300):
RAB11FIP3 SNAI1 MKKS SLCO5A1 ARMC7 CCR2 LYPLA2P1 MAP3K12 SCLY KCNJ12 ZNF358 SP140 POFUT2 LOC100128640 KNL1 WRAP53 IKBKE ITSN1 LIMK1 VSTM4 YWHAQ EXO5 FABP2 PHF24 LOC646934
FAM186A CTAGE1 NDUFAF7 SIRT7 GDF11 LOC100506935 VSX1 GRTP1 GRIP1 SGCA CACNA1S TLE6 ZNF551 YIPF1 DUSP13B HGF RNF5 MTMR6 PDK2 HERC3 LINC00312 LRP12 NOL4 RASSF7 TCF25
ZNHIT1 FAHD2A MGAT5 JMJD7 PRODH2 CER1 GUCA1B ESPN SCN1B CDK2AP1 TGFBRAP1 ADAM19 MRPL52 BTBD7 PIGC GSN-AS1 CCNB1 FOXC2 GINS3 AVP SRSF4 CNOT2 HS3ST3B1 SLC39A1 GABRA6
CPLX2 UBE3B ZNF391 PKD1L1-AS1 CYP2W1 ICAM1 GDNF TRO PTH1R CCDC134 ATP6V0A1 IL10 PIP5K1B RUNX1 NTN3 NTF3 IL26 MSX2 RUNX2 RPL8 LRRC47 GPR65 EXTL1 FGF21 CCN2
TSPAN9 METTL8 NT5C AQP1 TUBGCP3 ITPKC FER1L4 KANK1 GRK2 GIT2 SDHC HSPBP1 ARHGEF16 ABCD4 NFYB TRAP1 DCAF15 GP6 MUC7 SLTM FAT1 EXOSC1 LOC282997 ADAMTS6 GNAT3
AGRN RABIF ALG12 CHD9 DOC2B CALCR CEP97 TAS2R7 EXOC6B DRD4 LAMA1 SIX5 STX4 FASTKD4 MAP7 KRTAP2-4 R3HCC1L PIWIL1 ALOXE3 POU3F3 SEMA6C NR2F6 ADAMTS9 HCN2 ALKBH4
DYRK1B FN3KRP SMG5 TOM1L1 METTL1 NCOR2 AZGP1P1 LCAT CYP2E1 CRNKL1 ZSWIM8 PSMD2 SUPT4H1 SENP7 DHTKD1 PAX7 SRD5A1 WDR59 HEG1 PURG CEMIP2 VEZT BMP1 VPS33A SRF
ETV7 SEC24C ZC3H15 KCNK7 SFT2D2 JAK3 CDC37 DGKQ PPFIBP2 SLC26A1 EXTL3 KRT83 TMEM238L MVD GATB MROH9 DCAF11 LOC440792 MRPL17 WDHD1 ALOX12B SSTR5 IL5 SKP2 CYP2C8
PAK1 SALL1 OXCT2 RAN RAB3GAP2 CNDP2 ASIC4 THEM6 PIN1P1 MED20 H3-3B RPS28 SYNE3 KRT1 ZNF671 LRFN4 ABCC2 LILRA1 CD24 NUP133 MAN1B1 FXN EDN1 SIPA1 PPAN
CCND3 CLSTN1 NIN CD58 FRAS1 HPGD LONP1 RECQL5 PCBP3 CDH8 ZBP1 NGB ZNF174 SH3BP2 IGF1R TTLL3 AMIGO2 TH CHRM2 FKBP9 IGH PCNA NR1H2 DYNC1LI1 ATOSB
PAX2 POU6F1 SLC43A1 VAMP5 AKAP4 NCLN KPTN CSNK1G1 CHRNE BORCS8 ZNF750 KRTAP5-9 FCN2 KIF23 UCHL5 STUB1 IRS2 SPPL2B ABHD17A NEU2 UNC93A DDX49 CCHCR1 C8G CYP2U1
IFNA6 DOCK5 PWP1 LRRC14 HDGFL3 SPTA1 PES1 KRT3 IRGC KRT84 BUB1 SLC35F6 CASKIN2 UBE2A PHF1 FUT5 PDS5B COL18A1 PIGK BHMT SLC22A6 NCAPH ZNF668 TNFRSF8 TRPV4
